Organism: Homo sapiens
Source: Enrichr library LINCS L1000 Chem Pert
Set type: genes differentially expressed after treatment with a drug or compound
Resource: https://clue.io/

Up-regulated or higher (85):
- ATN1 (atrophin 1)
- ATP6V0E1 (ATPase H+ transporting V0 subunit e1)
- EDA (ectodysplasin A)
- CFH (complement factor H)
- AKAP9 (A-kinase anchoring protein 9)
- ASIC2 (acid sensing ion channel subunit 2)
- CDKN2A (cyclin dependent kinase inhibitor 2A)
- BEST2 (bestrophin 2)
- CA5BP1 (carbonic anhydrase 5B pseudogene 1)
- MAP3K4 (mitogen-activated protein kinase kinase kinase 4)
- AAK1 (AP2 associated kinase 1)
- GP9 (glycoprotein IX platelet)
- CCR9 (C-C motif chemokine receptor 9)
- AKR1C2 (aldo-keto reductase family 1 member C2)
- BZW1 (basic leucine zipper and W2 domains 1)
- APIP (APAF1 interacting protein)
- SLC25A14 (solute carrier family 25 member 14)
- CACNA1D (calcium voltage-gated channel subunit alpha1 D)
- GJB5 (gap junction protein beta 5)
- EPHA3 (EPH receptor A3)
- FUT6 (fucosyltransferase 6)
- HSPH1 (heat shock protein family H (Hsp110) member 1)
- SMC1A (structural maintenance of chromosomes 1A)
- NFKB2 (nuclear factor kappa B subunit 2)
- FRS2 (fibroblast growth factor receptor substrate 2)
- BHMT2 (betaine--homocysteine S-methyltransferase 2)
- GUF1 (GTP binding elongation factor GUF1)
- FCGR2C (Fc gamma receptor IIc (gene/pseudogene))
- PTPN21 (protein tyrosine phosphatase non-receptor type 21)
- CHMP6 (charged multivesicular body protein 6)
- ELP4 (elongator acetyltransferase complex subunit 4)
- HMCES (5-hydroxymethylcytosine binding, ES cell specific)
- ADARB1 (adenosine deaminase RNA specific B1)
- CLASP2 (cytoplasmic linker associated protein 2)
- YJU2 (YJU2 splicing factor homolog)
- CD44 (CD44 molecule (IN blood group))
- RASA1 (RAS p21 protein activator 1)
- MIF (macrophage migration inhibitory factor)
- BAP1 (BRCA1 associated deubiquitinase 1)
- LSM14A (LSM14A mRNA processing body assembly factor)
- FCER1G (Fc epsilon receptor Ig)
- COPZ2 (coat protein complex I subunit zeta 2)
- ITGB2 (integrin subunit beta 2)
- ANPEP (alanyl aminopeptidase, membrane)
- FUS (FUS DNA/RNA binding protein)
- FBXO24 (F-box protein 24)
- MEIS3P1 (Meis homeobox 3 pseudogene 1)
- ALDH7A1 (aldehyde dehydrogenase 7 family member A1)
- GOLGB1 (golgin B1)
- CARD10 (caspase recruitment domain family member 10)
- NFIL3 (nuclear factor, interleukin 3 regulated)
- CNTN1 (contactin 1)
- DLEC1 (DLEC1 cilia and flagella associated protein)
- WWC2 (WW and C2 domain containing 2)
- FBXO5 (F-box protein 5)
- FRS3 (fibroblast growth factor receptor substrate 3)
- NOL3 (nucleolar protein 3)
- MTF2 (metal response element binding transcription factor 2)
- IFI16 (interferon gamma inducible protein 16)
- PIK3R3 (phosphoinositide-3-kinase regulatory subunit 3)
- XK (X-linked Kx blood group antigen, Kell and VPS13A binding protein)
- CDK10 (cyclin dependent kinase 10)
- CDC14A (cell division cycle 14A)
- CS (citrate synthase)
- REEP4 (receptor accessory protein 4)
- ACAT2 (acetyl-CoA acetyltransferase 2)
- FBXL14 (F-box and leucine rich repeat protein 14)
- ZNF586 (zinc finger protein 586)
- ECEL1 (endothelin converting enzyme like 1)
- ADAM17 (ADAM metallopeptidase domain 17)
- CUL4B (cullin 4B)
- IFNA2 (interferon alpha 2)
- HPRT1 (hypoxanthine phosphoribosyltransferase 1)
- DNMT3L (DNA methyltransferase 3 like)
- CPED1 (cadherin like and PC-esterase domain containing 1)
- ARNT (aryl hydrocarbon receptor nuclear translocator)
- ALOX5AP (arachidonate 5-lipoxygenase activating protein)
- GADD45A (growth arrest and DNA damage inducible alpha)
- TRPM3 (transient receptor potential cation channel subfamily M member 3)
- COPZ1 (coat protein complex I subunit zeta 1)
- CAPN10 (calpain 10)
- NFIB (nuclear factor I B)
- C1QB (complement C1q B chain)
- ADCYAP1 (adenylate cyclase activating polypeptide 1)
- INSIG1 (insulin induced gene 1)

Down-regulated or lower (173):
RPL39L, DPT, NPFFR1, ECPAS, CREBBP, ARPP19, ZCCHC24, GK2, ABI2, COCH, HOXB8, ABCF2, SRC, APPBP2, CFLAR, CD68, EEA1, TSSK2, HDGFL3, EPHX2, COL1A1, EAF2, CDC27, GFPT1, AKR1C1,
PARD3, CCR1, FXR1, NUP93, CLTB, CSPG5, CDHR1, KIF20B, CAMK2B, ADGRE5, GRB10, FZD9, CDC25B, DMD, CACYBP, SNCA, CWH43, DNAJC9, KIFBP, ECE2, CYP2A6, CLEC7A, IFNA14, ATG12, GAL,
QKI, CYP1A1, CADPS, NRP2, PXN, ADCY2, FGA, ELAC2, ARHGAP33, MFNG, CREB1, STAMBP, ATP6V1C1, FKBP11, CALU, IDS, KCND2, GEMIN4, ASPH, LOXL3, IL1R2, COMMD4, CNOT6, ALDH3A2, AMACR,
BPHL, CASP1, OXA1L, ATP8B2, NUCB1, AJAP1, GAPDH, PPP2R2D, PRMT8, NUP62, COL10A1, TIMP3, UTP25, GABRR2, DDX17, HTR2C, KAT2B, ADAR, COL11A1, FBLN1, CCDC170, CAST, COLEC11, SKIC2, AASDHPPT,
ANK1, GNAT1, HCFC2, EIF1AX, ATP5MJ, H2BC12, CIZ1, KHK, PPP4C, CYTH2, CRIPT, IL12A, ADSL, AICDA, DTNB, FRY, LOC145678, AMOT, MTFR1, CYTL1, CASC3, CBFA2T2, P3H2, FDPS, PSMF1,
ALDH4A1, EIF5A, CSF2RA, TWF2, NUP153, TSR3, POP4, CRYZ, RPA1, CUL9, TPD52L2, ABAT, IKBKB, ARHGAP15, FASTKD1, KIAA0319L, APOBEC3G, CBLB, CALB2, NRIP2, ARHGAP32, CALY, ADCK2, HMG20B, FRMPD4,
ATG13, HDLBP, NAV2, CSGALNACT2, NPR2, ABCC3, RTN3, KCNA6, HTRA2, BHLHE40, NTRK3, CRISP3, NR2E3, CCNT2, CALM1, HBB, YME1L1, BRD4, EXT1, GAPVD1, ATG4A, ERLIN1, ILK

Gene list: CPC012 NEU 24H-s1030-10.0
